# LASV_FML29_8hr_24069471_GSE41300

Organism: Homo sapiens
Source: Harmonizome dataset GEO Signatures of Differentially Expressed Genes for Viral Infections
Set type: virus perturbation
Association: gene-virus associations by differential expression of gene following viral infection
Measurement: gene expression by microarray

Increased expression (300):
SENP6, TAOK2, DARS2, EARS2, SERGEF, SIRT6, TTC9B, POLA1, MTPAP, FOXC2, LINGO2, FOXRED2, GNG8, HMBS, NUBP2, KNL1, TRPM2, OPRM1, MYCN, COL25A1, THSD4, KIAA1958, ENTREP1, UNC5B, C15orf62,
BMP5, GNB1L, TMEM272, SIRPB2, C1QTNF3, DDX51, LRRC28, TMEM161B-DT, B3GALT4, MUC4, PAK6, RSBN1L, CNTN1, SUOX, TOMM40, ZNF583, CCBE1, DDR1-DT, IFTAP, MOSMO, PRRG2, RBM19, TMEM145, MVK, AMACR,
CIZ1, EFHC1, MPP3, CLEC4F, OR51E1, ALKBH3, PGPEP1, CPED1, ARMC6, LRATD1, RCC1L, CACNG6, MGC16142, SLC25A53, QRFPR, ZNF570, GPC6, BAALC, ZNF347, LOC286087, PHETA2, TP73, CHST13, ANGPTL2, ISLR,
B3GALT5-AS1, TEX11, OR52K3P, TTTY12, ZNF839, LGALS8-AS1, LOC780529, MYO5C, GTF2IRD2, A2M, LOC285638, CCDC51, SLC25A16, EPPIN, KLHL27, MAPK8IP3, ZNF470, SDHAF4, PES1, CARMIL2, SMIM29, HELLS, SLC16A5, GEMIN8, TAS2R45,
OTUD7B, ITGA9, H4C9, LINC00663, SLC50A1, ST8SIA3, UGT1A6, CLLU1, BPHL, MLYCD, LINC01599, PLCB4, LOC100507156, LOC147791, POU3F1, CLCN5, TFF3, LOC100132077, UNK, MAG, B3GNT3, ACOT8, KCTD15, TIPARP-AS1, LOC283588,
DYNC2LI1, POLR1HASP, RPAIN, CCNB2, TMTC1, PPP1R12B, CKAP2, IDUA, CDH9, MED19, SMAD9, GUCA1C, TSPAN12, ADGRG7, ABCG4, MACROD2, ZNF57, ANKRD7, WDR76, TPT1, PPP4R4, HDAC10, TIGD7, LGALS13, PTPN14,
FGFR2, MS4A15, LOC280665, SACK1H, BRSK1, MAPK4, SLC7A2, PMCHL1, POLDIP2, P2RY4, ANO5, IFT46, ZNF418, ZNF81, B4GALT7, ZNF836, TIMM8A, AOC2, MDS2, LOC100507403, SNTB1, LOC100507494, CLSPN, SPR, RPF1,
FITM1, B3GNT4, RALGPS1, SLCO2B1, MCM3AP-AS1, FZD3, POLE2, CNGA1, PRR4, ANKRD6, DUSP19, SLC25A34, TIMM44, ZNF703, MMP8, SULT1A2, NT5DC4, SPSB2, HMGA2, ZNF415, HLA-E, ZNF30, LOC441666, TMEM143, MCPH1,
PPME1, CATSPERT, SLC35G1, MKS1, CAPN12, FUT8-AS1, H4C4, MUTYH, DPM2, ATP5F1D, RUFY2, TMEM53, OTULINL, FZD2, CDK11A, SCN9A, PNLIPRP3, LOC728353, MEG3, HCG11, CALML3, AK8, UNC45B, POFUT1, NETO1,
ELAPOR1, AMOT, GHRL, STAC, MYH13, FERMT1, FUT2, MIR30C2, PHF11, POLH, LOC728099, LOC646522, APOH, LINC00427, GPR34, UNC13B, S100A14, AKR1B10, PLLP, APOBEC2, MAPK3, LINC00112, SLCO1B1, TADA2A, GTSF1,
SLC35D4, GPR174, SLU7, ZNF365, LSM11, CACTIN, WDHD1, FGD1, LINC00424, OFCC1, HOXB7, ADORA3, DEFB1, CFHR3, LOC692247, RDH8, ZNF34, NIPAL1, LINC00467, CIMAP3, CNGB1, FBXO27, LOC339260, EFR3B, ZNF808,
MCCC2, KRT72, FLJ32955, DAPK2, CRYGB, NHEG1, C6orf118, ZNF404, STON2, SLC26A10P, SORBS2, BBS12, TM7SF2, AVL9, MYO5B, VCAM1, MCUB, SIRPD, ADISSP, FLJ16734, LAPTM4A, PPAN, NOX1, PHF2P1, BBS9

Decreased expression (300):
CDH22, PNPLA1, MAP3K12, ZNF71, ZNF843, PPP1R27, WNT6, HOXA6, GANC, DHRS13, LOC401522, MYO15A, LOC100505622, SPRYD4, ISOC2, ACSF2, C1QL1, CCDC124, TEX13B, LOC100499221, FAIM2, LOC148709, RANBP3, CCDC148, METAP1D,
EFEMP2, CACUL1, LOC283713, DBP, TMEM86B, TEX14, NHLRC4, NEUROD2, SNORA68, UBA6, CHST4, PEG10, CRABP2, CYP4B1, TLR3, EPPK1, SLC30A8, LRRC3B, LOC653739, CDON, ASB13, ACTN3, OR51J1, MMP25, CPNE9,
SPRYD7, BEND4, FGF18, RHOXF1, TKTL2, NODAL, KCNH7, TRAJ17, LOC646762, MIR4453HG, KIF2C, EXD2, SSTR3, ZNF597, FFAR1, MYLK3, ACOX3, LOC286149, CNR2, FAM217A, CYB561, METTL26, CNKSR2, SAMD1, G6PC2,
WNK2, BRICD5, ADGRL1, EPHA5, TMEM220, CEP41, SCRN2, PLA2G10, SPIN3, ARFGEF2, ZNF420, FCRL2, IGLC1, SLC15A1, LMCD1, LOC100130219, NME9, CHIA, LGALS4, LOC100506725, THNSL2, LOC100130357, CDHR3, ITGA8, OR2AK2,
ZNF300P1, ERVFRD-1, NXPE1, AURKA, DOK5, CDC42EP5, FBXW4P1, HOATZ, FLJ31104, HELT, LOC648691, LINC00205, AFG2A, GNG3, LEKR1, ERCC6L2-AS1, LINC01560, PARVA, DIAPH3, ALG1, CLDN2, ESR1, LARGE1, TCEAL2, DEFB127,
EQTN, WFIKKN2, TBC1D22B, PRELP, ZNF382, LOC284661, PHYHIPL, DPY19L2, P4HA2, CRTC1, CDCA3, B3GAT1-DT, ZDHHC24, ADAMTS18, LOC100506497, WDR31, PLD6, NAV2, LOC400794, COL8A2, TRAPPC9, KCNH6, TMEM185A, CPEB1, NEFL,
ZAN, FAM222A, GDF15, DMRTA2, DSG3, LOC100996654, NIPBL, CACNA1D, FLJ41757, LOC100505711, PARD6A, CNTF, FLJ30064, OR52D1, UBE2C, NRAP, ELF3, SEC14L4, PARD3B, SP140L, LOC100240734, CFAP184, LOC286009, LOC100507513, SFRP4,
CELSR2, LOXL4, TAAR2, PCDH11Y, SCNN1A, KNDC1, PKD1L2, RNF207, IQCC, BCAS3, FLJ25758, RTEL1, LOC100130268, ZBTB37, C2orf72, ETV1, CLCNKB, STH, TRPV1, ZNF135, ZNF239, AK5, SPEM1, MOCOS, SLC52A3,
AIPL1, OR3A2, TECTA, LOC729658, SAMD13, BDNF, PDE6H, ETV5, KRTAP1-5, F2RL2, GJA1, RFPL2, MYLK4, LOC100130987, TPTE2P1, ZSCAN1, GJB6, ZNF252P-AS1, ADGRV1, SOFU1, FAM81B, GAL3ST4, LOC730102, MEDAG, ADAM3A,
SLC6A7, EFCAB13, CTAGE1, LOC158863, CMKLR1, FOXQ1, PGAP4, HAL, SERPINA12, CEP350, SFTPB, CPA3, ASGR1, AGTR1, CTH, LOC158402, HOTTIP, CD82, SLC22A14, CCHCR1, FABP4, ZNF169, SELENOP, TM4SF1, RRAGB,
TBC1D27P, ZNF19, AQP4, RSPO3, FAM27E3, IER5L, HGF, NPRL3, DUOXA1, TTN, ADAMTS10, LINC00312, SRGN, KLHDC8B, EXOSC5, NBEAL1, A1BG, KRTAP8-1, LOC729506, LOC283674, SLC22A5, CSKMT, ELFN2, SGCD, KCNE1,
LINC02860, LOC283856, GABRA4, TREML4, CLHC1, SGPP2, PFKM, ADCYAP1R1, RYR1, KRT2, GPR6, USH1G, LOC541472, H19, DRD5, SLC60A2, TERT, SOX13, HSD11B1L, CDKL3, FLJ42351, THAP8, ZNF596, ZNF436-AS1, MAPKBP1

Study: GSE41300
Link: http://www.ncbi.nlm.nih.gov/geo/query/acc.cgi?acc=GSE41300
